Gene set: CCND2
Species: Homo sapiens
Database: Harmonizome dataset LINCS L1000 CMAP CRISPR Knockout Consensus Signatures
Description: cyclin D2. The protein encoded by this gene belongs to the highly conserved cyclin family, whose members are characterized by a dramatic periodicity in protein abundance through the cell cycle. Cyclins function as regulators of CDK kinases. Different cyclins exhibit distinct expression and degradation patterns which contribute to the temporal coordination of each mitotic event. This cyclin forms a complex with CDK4 or CDK6 and functions as a regulatory subunit of the complex, whose activity is required for cell cycle G1/S transition. This protein has been shown to interact with and be involved in the phosphorylation of tumor suppressor protein Rb. Knockout studies of the homologous gene in mouse suggest the essential roles of this gene in ovarian granulosa and germ cell proliferation. High level expression of this gene was observed in ovarian and testicular tumors. Mutations in this gene are associated with megalencephaly-polymicrogyria-polydactyly-hydrocephalus syndrome 3 (MPPH3). [provided by RefSeq, Sep 2014] (NCBI Entrez Gene Database, 894)
Link: https://ncbi.nlm.nih.gov/gene/894
Set type: gene perturbation
Association: gene-gene associations by differential expression of gene A following perturbation of gene B
Measurement: gene expression by L1000 assay

Increased expression (249):
TNFSF10, SLPI, S100P, GNAS, MAGEA3, TACSTD2, DEFB1, ARHGEF3, ANXA3, TM4SF1, KYNU, SLC6A14, RGCC, DHRS2, HSPD1, IL6ST, REEP5, LGALS13, CXCL8, MAL, ASAP1, IFI16, GPRC5A, ADO, EGR2,
DKK1, FABP4, MAGEA12, IFI27, PHLDA1, ANXA1, PRNP, LMO2, SPRR3, CCL20, MT2A, KRT13, TNFAIP3, RBMS1, NCOA4, ISG15, KRT7, LGALS3BP, LEPROT, CD93, NAB1, CDKN1A, C3, CD55, PMAIP1,
BMP4, CARMIL1, TRAM1, IFIT1, DAZAP2, STOM, PSCA, PIGP, IFI44, AKR1B10, NFKBIA, MYO1C, KRT81, MSMB, LITAF, PROM1, SHTN1, SERPINA1, AGPS, HACD3, UCP2, IFI44L, DNAJA1, NOLC1, YIPF5,
MUC5AC, FOXG1, TGM2, PRAME, FN1, PFKP, UBE2E3, TNFRSF10B, RNASET2, SERPINA3, S100A7, ACTA2, CYP4B1, MARCKS, SH3GLB1, STAT3, MUC16, DSG2, SERPINA5, CAV2, JPT1, IL6, KRT17, SFRP1, RALB,
HSPE1, MT1F, CFAP20, F5, MT1X, POLR2K, CP, MX2, SCGB1A1, MIR22HG, BTG3, KIF5C, FOLR1, ALB, TMEM59, BTG2, MCL1, HEY1, TSPAN8, MSLN, IGF2BP3, TJP2, CYP1A1, SAMD9, PTGER4,
OSBPL9, ABLIM1, CFI, CSGALNACT1, STATH, KRT18, TFDP1, MT1E, RSL1D1, CTSC, CTSB, LAMB3, IL27RA, ISG20, YIPF6, PABPC3, HSP90AA1, DRC9, ERGIC2, BAZ1A, LYRM2, LAMC2, PEG3, OAS2, ATAD2,
JPT2, AKR1C2, ME2, ATP6V1C1, IFIT3, PPIF, DDX21, SLC2A10, TGFBR2, RPN2, CANX, MYH10, SP110, KLK10, COG7, ATP6V0E1, SLC2A1, ATP6V1G1, SOBP, CX3CL1, SMARCA1, SPATS2L, CASP7, MT1H, AK4,
LAMP3, CAMK2N1, ARG2, ALDH1A3, F3, PIK3CD, DCLRE1C, COX7B, MT1HL1, KLK6, MAGED2, RAB33A, NMD3, PRKCH, ORMDL2, TIGAR, SAT1, STAT1, CHST15, MRPL18, EXOC5, EIF2S3, ANXA2P2, OPTN, HSP90B1,
PDE4B, CXCL1, GABRP, CCNG1, COPA, TARBP1, CCDC6, ATP5F1C, ARPC5, ARL6IP5, ITGA6, HHEX, SET, PEX2, SP100, ZNF706, LINC00623, CLDN10, ACAA1, RGS10, EFNA1, HACD1, ORM1, AKR1C3, BST2,
TRIM22, RELB, SLC35A3, SLC2A3, DHRS9, PDE3B, WSB2, ADAM10, ATP6V1H, PITX1, VDAC2, LRRFIP1, FGG, VAMP8, VWF, COQ10B, HOMER1, ODAM, NELL2, TMEFF1, GIMAP6, DPYSL3, GDI2, SLC25A46

Decreased expression (249):
MAP7, CHAC1, SPRED2, TPSAB1, CHI3L1, SCGB1D2, SSBP2, GJA1, SCGB2A2, TNNT1, FASN, MMP9, CXCL14, CA12, HSPB1, CPA3, TFF3, HMGCS1, RAPSN, TMEM158, SPRY2, EFNB2, CD320, HPGD, SPON2,
PDGFRA, CD81, PDZK1, SPINK2, CACNA2D2, AUTS2, COMP, PAN2, ECM1, FGFR3, AEBP1, INTS1, LDOC1, LMNB2, DDAH1, RUBCNL, PRUNE2, TSPAN12, KANK1, HMGB2, HEPH, HOPX, IPO13, IMPA2, EML3,
SPRY4, GNA11, PCDH9, AGR2, IGFBP6, PRODH, PFKM, P3H2, ACADVL, TECR, PBX3, FOXM1, SLC5A6, KCNE4, ZBTB20, SFRP4, REG3A, JCHAIN, CCNF, ABCA2, FGFR1, CTBP2, ZSCAN18, DGKZ, LRRC15,
EPHB6, EPHX2, AMACR, XYLT1, NOTCH1, KRT2, SYNE1, CDC20, NSUN5P1, EHD2, SMYD3, SCGB2A1, BCAT2, GRAMD4, GAL, ELN, PRG2, PTPRD, KIAA0930, PNKP, CDC42EP3, HDC, CILP, RAB25, DACH1,
ZBTB18, GBE1, AKR7A2, AGAP1, SMTN, PTP4A3, MUC2, HMG20B, CRYM, CD84, ATP8B1, APOD, POLD2, GPNMB, THOC6, THBS4, DSC1, STK26, ITGA7, TSPAN13, CDH17, ZNF589, YKT6, ISYNA1, VPREB3,
TNC, CLC, CXCL9, TARDBP, PPP1R3C, POLR2L, PLA2G7, LSR, CDC25B, ITGA2B, DHCR7, GUSB, BCL7A, MACROD1, VAV3, KCNK5, ATP6V0A1, TRIM28, PLCB3, LMO3, TSPAN4, ANKRD10, DDX11, CTSD, THY1,
TM7SF2, SYBU, AKR7A3, HMGB3, CDK5RAP3, PPA2, SREBF2, PLPP3, ARHGAP22, CPB1, ENAH, ACTC1, SLC4A2, MAOA, SLC7A8, ATG4B, RNASE1, AGTR1, MTCL1, SLC25A4, NOX1, REX1BD, CEP70, ABCC4, DSG1,
CENPT, TRAPPC6A, LORICRIN, POSTN, NEO1, MLPH, ITGA8, BIRC5, SUV39H1, CDK10, GNG12, COL1A2, PCK1, LOXL1, MAP2K2, CLDN3, RANGAP1, FST, SFN, NUDT11, PCOLCE, SDC3, RNASE6, FSTL1, EXPH5,
TTC39A, SNRNP70, PCP4, SKIC2, KRT1, CYBB, DMPK, PILRB, KANK2, PTK2B, LPAR1, H2AX, FLNC, RNF43, NSUN5, LGR4, RASGRP2, CTSK, GATAD2A, MAP3K5, DYNLL1, MPC2, TMEM164, GARS1, NISCH,
RAMP1, ATP5F1D, DEGS1, PMM1, KCND3, HMGB1, DES, MAGED1, RRAGA, COL3A1, RTN3, GPSM2, TMEM176B, CIDEA, CPSF4, PHGDH, H1-0, VARS1, TIMM22, CYB5A, PFKL, CAMP, ZNF329, FAM117A
